MRGPRX2 knockdown 96h A375
Homo sapiens, Enrichr library L1000 Kinase and GPCR Perturbations

Set type: genes differentially expressed after knockdown, knockout, mutation or overexpression of the named gene
Resource: https://clue.io/

Up-regulated or higher (300):
AKAP8L, IFNA4, SLC1A4, MAU2, BTRC, LOC100134713, ANKRD1, SLC6A4, PSMB2, RHOD, A4GNT, TRIM3, TREH, SLC39A9, IL25, CMKLR2, ATAD5, KCNH4, PAPPA2, DSCR4, CSF3, H2AX, DAPK2, FOXP3, CEBPA,
ZNF287, FLI1, ADRA1B, TOR4A, TP73, LCOR, ST20, TRMT61A, ELAVL4, ZNF236, ACKR5, MLL4, MRPS27, ACADS, KRT35, PRELID3B, ZNF835, KLK15, SPRYD7, DOP1A, SLC4A5, PREX2, KIR3DX1, RPL10L, CBX8,
ANO2, PCDHGB5, MAGOH2P, EYA3, CLK3, NPFF, IL18BP, HCRTR1, ABL2, IGSF1, GPM6A, SRGN, MEG3, VRTN, EEF1AKMT2, SSTR2, ATXN8OS, KANK2, LINC01587, TRMT44, BAZ2A, STK3, RBMS2, YAP1, CLPS,
PKDREJ, PLIN2, MARCHF5, INPP5K, RABEPK, AP1B1, FICD, DEF6, FGD2, PCDHA10, CNTFR, PRDM1, DNAH3, ZFPL1, PSKH1, GNB3, RFC1, B4GALT6, FER, TUBA1B, GOLGA1, TEP1, CSN1S1, KCNJ5, SLIT1,
PAX8, CYP7A1, MSRB2, PCDHA2, GFOD2, ADGRB1, SYT5, H2AC15, ADRA2B, LOC100131298, CD80, GDNF, LOC100507619, DBF4B, CDK2AP2, SIGLEC7, PAPOLG, KLRC4, PCDHGB6, PAX3, KLRA1P, FZD6, KCND1, GRM2, AGTR2,
CHRNB4, TNNI3K, APC, DRICH1, ROBO4, MAPK8IP3, EFNA2, ST3GAL6, KNL1, DLG5, ATP5F1A, SPIN2A, ZNF611, TNR, LMTK2, TTBK2, CHD5, H3-4, COMMD10, DDR1-DT, DYM, ACOX3, CCZ1, ZFHX4, AFF2,
GPX3, HMGN5, PDE4DIP, GNRH1, BAG5, MRPL46, PRKACA, ADRB3, CCDC57, ZNF528, DAGLA, FBXW10B, PXN, DIAPH3, MAPK4, AFDN, FAAP24, DOCK6, RAB7A, DNAJA4, GBX1, CTAGE1, LOC57399, NAA60, BMP7,
TMBIM1, IFNA16, PRND, TNPO1, ZFTRAF1, VPS35, SAA3P, ART1, RBP4, KCNH1, RORB, ECSIT, PRR11, CACNA1I, CD4, ZNF518A, TRIM5, SARDH, KIAA1614, GJC2, SIL1, TAS2R14, CAND1, DCTN1, PCDHGA1,
KRTAP4-7, SLC12A6, KCNH2, ZMYND10, RCBTB1, C22orf31, KCNA4, RBM12B-AS1, ADAM18, SLC25A30, DHX34, DTX3, TLX1, COA7, GSTA4, CYP24A1, PHF21A, VPS4B, RPL7, SERP1, NCKAP1L, DIPK2B, LBX1, VPS33A, ASAP2,
TMEM231, PBOV1, RECQL5, TDRD1, IGHMBP2, SSTR3, SOD3, ACR, GRIN1, SLC4A7, GPC5, SLC30A5, P2RX2, ZNF428, ARHGDIA, TRADD, OPN1SW, SNTB2, TCF20, NPC1, PLCB3, DENND2A, MLLT3, PIGL, GPR135,
C22orf46P, CFAP70, FOXL2, PRX, CHAT, COQ6, TSHB, HAPLN2, GPX5, KDM3A, COL9A2, MCCC2, ABCC9, ZNF221, CCL16, OSBPL7, EPB41L5, NR5A1, MED16, ASF1A, PDE12, PSORS1C1, ABCD1, UBE2K, MTREX,
TNP2, NOC3L, OGA, SREK1IP1, ECEL1, USP39, GIT2, HOXB1, ZNF148, GATB, POLR3F, FOXG1, SCN11A, ATP9B, CDH9, CACNG2, RGSL1, CYP2C18, AP1S1, PPIL2, TEX13A, BMAL2, NR6A1, NUP188, CARD14

Down-regulated or lower (300):
ZNF586, ATP8B2, FBXO7, DDX47, TSPAN4, EFR3B, TTC27, IL22, SH2D3C, ZNF384, UTP20, OXT, DNAJC9, NANS, LPCAT4, SLC6A15, CRHR1, OPTN, ELF1, PRAMEF12, PRAMEF10, ZMYM5, ZNF75D, ZKSCAN3, PRORP,
MAGI1, SNAP25, SP140, IRF2, TEX261, HMGB1, VRK1, EBLN2, TTF2, MTMR2, PYCR3, ZBTB44, NDUFB6, PAK4, RUSF1, CYP4A11, LRRC23, WDR13, UPK3A, CREBZF, MAST4, UCK2, ZNF419, BORCS8, IL2,
ZNF44, LIMD1, GATA3, NPY6RP, PIGH, CSPP1, KANK1, BTBD7, CTSL, NOL12, GSN-AS1, TTC28, SYNE1, UROD, RENBP, GRIN2C, SKAP1, TRAT1, NCAPD3, POLG2, HOXC5, FBXO42, PPP1R16B, STX17, BRD7P3,
LRRC61, FBXL18, ZNF614, MLYCD, URB2, GPR143, BTBD18, KIR2DS5, SLC39A2, ACVR2A, ANGEL2, PGPEP1, CASP6, ULK4, SMYD3, RCL1, LY9, RHCE, RABIF, MAP2K2, CYP4A22, RSRC2, PCNA, SEMA3C, TAF6L,
TRAM1, TES, CROCCP2, OSBP, TMEM134, TMEM140, ATF7IP2, CHPF, SRP54, LARGE1, FAM193B, SLC35A2, OR1A1, SNAPC5, NEUROD2, FBXL14, EXOSC2, LONP1, SV2C, POLR3B, TMEM50A, CYBC1, PPP1R12B, ZNF195, DAP,
ZNF154, CEP104, SC5D, DLX2, CNTN1, CDC37L1, RFPL2, CPN1, FOXD2, C2CD2, PRKAR2A, INTS9, PRP4K, CAPN2, CDK10, KEL, ST8SIA5, GRHPR, NR2C1, ACADL, CPA2, AASS, DLGAP5, PPP1R2, TNFSF12,
IHH, GABPA, COX16, EXOG, TBX21, RRP9, GPR12, ZDHHC3, DGCR11, GRIP2, ANKRD2, GPAA1, CDK1, RBL2, IMP3, MAP3K6, PSMD2, KAT8, ST3GAL2, R3HDM1, ASB13, FBXL8, PISD, SYNC, PCOLCE,
LIMS3, PIAS2, NCF1C, RALYL, SGCA, PNLIPRP1, SZT2, PON2, TBC1D9B, HNRNPD, CHST12, ELP3, CRABP2, ENSA, B3GNT4, KRTAP5-9, SCAF11, ADAMTS2, HDGF, ISCA1, SSB, ITIH4, TCP10L3, LSM1, ZNF227,
GABRR2, TRPM8, POLB, ZBTB1, DIABLO, ATG9A, YJU2, PLEKHM2, SIRPG, SLC25A14, OPRM1, NPRL2, DNAAF2, ISL1, NPTXR, CCR4, ZSCAN12, OVGP1, HFE, RNF17, FADS1, FSTL4, ARSF, SNRNP27, RBM15,
KLF12, LOC79999, CTRC, NOS3, H4C2, KIR2DL3, MSH3, MAT2A, CASR, FGF16, LOC283683, ABT1, LYRM9, FMO6P, TIMM17A, CDH7, SLC1A5, CPAP, AIRE, CTDSPL, TRIM2, IL3, BSDC1, DLG3, ARF3,
RPL39L, SNX6, TBC1D15, PART1, KDELR3, INTS15, TAF1, PPP2R3C, SLC6A5, SP140L, PHGDH, ZNF8, SLC18A1, TFIP11, ADCK2, EEF2KMT, METTL22, OR5I1, MGST3, GPR137, CRYGB, PMPCA, VDAC3, PNLIP, ZNF544,
ZNF557, MYH4, METTL5, GARS1, NFX1, BSCL2, TGS1, SMAGP, SETD2, OR2H1, SLC22A1, SLFN12, MED6, BANK1, UPK2, KLHL20, PLEKHH3, SIN3B, PCSK7, GLP2R, NLE1, SP3P, SMARCA5, CSTF2, BMP8B
